# AA-68-MW92_0.1uM

Organism: Homo sapiens
Source: Harmonizome dataset NIBR DRUG-seq U2OS MoA Box Gene Expression Profiles
Set type: drug perturbation
Association: gene-drug perturbation associations by differential expression of gene following drug perturbation
Measurement: gene expression by RNA-seq

Dose=0.1uM, Rolipram, Phosphodiesterase IV Inhibitors targeting PDE4C, ENPP4 (Novartis, 5092)

Increased expression (6):
- RPLP1 (ribosomal protein lateral stalk subunit P1)
- BLVRB (biliverdin reductase B)
- RNF39 (ring finger protein 39)
- S100A2 (S100 calcium binding protein A2)
- TRMT112 (tRNA methyltransferase activator subunit 11-2)
- NDUFAF8 (NADH:ubiquinone oxidoreductase complex assembly factor 8)

Decreased expression (6):
- PYGB (glycogen phosphorylase B)
- NME1-NME2 (NME1-NME2 readthrough)
- ATP6V1B2 (ATPase H+ transporting V1 subunit B2)
- CLU (clusterin)
- DHRS2 (dehydrogenase/reductase 2)
- TXNRD3 (thioredoxin reductase 3)

Link: https://pubchem.ncbi.nlm.nih.gov/compound/5092
